Gene set: Dnmt1 KO mouse GSE27434 sample 1052
Species: Mus musculus
Database: Enrichr library Gene Perturbations from GEO
Study: GSE27434
Set type: genes differentially expressed after knockdown, knockout, mutation or overexpression of the named gene
Resource: http://www.ncbi.nlm.nih.gov/geo/

Up-regulated or higher (438):
Creb3l2 Ahsp Acly Serpinb1a Ptgr1 Camp Gsdme Fpr2 Clec4d Appl2 Rab33a Susd2 Mpo Slc15a3 Mmp8 Sytl1 Ctla2b Apoh Acsbg1 Mnd1 Ifitm2 LOC100503923 Ifitm6 Padi4 Pilra
Ada H2-K1 Ighv1-72 Chi3l1 LOC664787 Txnip Wfdc21 Abcc3 Wdtc1 Crmp1 Gpc1 Bst2 Acyp2 Igkv6-15 Rnf43 Slc11a1 Tns2 Col6a3 Prg4 Mcpt4 Selp Nnt C1qa Hebp1 Oasl2
Tnfrsf17 Rhou S100a6 Acot7 C3 Stc2 Trim46 Orm1 Tm4sf5 Pmaip1 Igh-VJ558 Slc6a13 Trp53i13 Actn2 Tex19.2 Iftap Cep290 Haspin Sox13 Rab4a Ccr1 Mgst1 Scg5 Prom1 Csf2
Alas2 Itgb2l Slc5a9 Gnb1 Dcaf8l Ifitm3 Ighg Alad Cysltr2 L1cam Serpinb6a Ltf Rbpms2 Ca2 Slpi Cacnb3 Klrc1 Mt2 Dnaaf11 Alox5ap Tmigd1 Abhd1 Cdkn2b Abi3bp Sgo1
Igkv6-14 Mela Pla2g7 Cd7 Ms4a3 Myadm Oas1a Il18rap Rnase4 Fbxo17 Spry2 Ccnb1ip1 Ogfrl1 Cxcr6 Gbe1 Prtn3 Cdkn2d Nhsl2 Adk Clec10a Kcnj8 Casp1 Mgll Dram1 Klrb1b
Upp1 Bik Tmem106a Fpr1 BC094435 Mxra8 Il13 Derl3 Laptm4b Sdcbp2 Clu Enpp5 S100a9 Lgals1 Hbb-b1 Dpep3 Isg15 Prss12 Klrb1f Nkg7 Gstt1 Smim3 AF067063 Rnf157 Retnla
Usp18 Slc20a2 Igk-V21 Iigp1 Sytl3 Prss16 Slc4a1 Selenom Ostf1 Ceacam10 Pltp Slco3a1 Strc Trem3 Popdc2 Slfn3 Bckdhb Tmem176b Cdkn2a Cebpd F2r Gzmm Itgae Ctse St6galnac1
Slc7a10 Dazl S100a8 Ier3 Bpgm Ighg1 Ctsw Litaf Il15 Fcgr4 Igk Abhd15 Hamp2 Kcnmb4 A630038E17Rik Clcnkb Ifi44 Map6 Fcgrt Fancl Adat2 Lcn2 Niban2 Hlf Gng3
Slc41a2 Ctsh Ipp Klra5 Msc Lysmd2 Cxcr2 Cdk5rap1 H2-Q10 Tmem37 Pilrb1 Rpap3 Apobec2 Cdkn1a Creld2 Mal Anxa1 Lrg1 Prxl2b Fcna St6galnac2 Gdpd3 Smoc2 Elavl4 Pira1
Csf3r Stmn2 Itgam Lyz1 Pramel3d Tspyl4 Gimap7 Hmox1 Hacd4 Wdfy1 Igkv6-20 Ifit1 Crtam Gna15 Tmem176a Plekhf1 Aoah Clnk 2610524H06Rik Trgv1 Sec24d Id2 Arhgef10 Lyz2 Il1rl1
Pheta2 Ttn GM3601 Asprv1 Ncr1 Klrk1 Sdf2l1 Bspry Rpl39l Emb S100a11 Isg20 St3gal6 Emp1 2700079J08Rik Dapk2 F630007L15Rik Clec7a Nqo2 Crbn Adgrg3 C1qb 1700097N02Rik Gm7609 Il17a
Rorc Ltk Psmc3ip Cd14 Il1r1 Noct Atp6v0e2 Xlr5a Trdv2-2 Ubxn11 Fabp5 Anxa3 Dstn Xcl1 Kit Nfe2 Tnfrsf14 Scpep1 Ccdc88a Ttc39c Mrgpra2a Trgv3 Foxj3 Avpi1 Gspt2
Furin Ckap4 Tgm2 Adh1 Cysltr1 Lgals3 Crip1 Csprs Trgv4 Sectm1a Ar Tagln2 Hsd3b7 Ugt1a10 Adamdec1 Igkv4-72 Ncf1 Myo6 Kcnk1 Hdc Fcer1g AI506816 Snca H2-T18 Adam8
Ccl22 Bhlhe40 Syne2 Cd5l Pi4k2b Fcer1a Ltb4r1 Ifit3 Il17re Igkv15-103 Ffar2 Fcgr3 Mmp9 Tgfbi Mx1 Glipr2 Slc47a1 Sema4f Gm16489 Gm9222 Arg2 Ccr2 Adamtsl4 Cap1 Tex15
Grb7 Vcam1 Gem Tyrobp Cpe Fgl2 Igkv6-25 Gstm5 Xlr3b Basp1 Ldaf1 Hba-a2 Gadd45g Asns Klrb1a Stk32c Ccn5 Cpd Ly6a Csta2 Bst1 Oas2 Ell2 Ighg2b Il22
Tnnt1 Cacna1s Slc22a4 Tlr6 Mcpt8 Lilrb4a Fthl17-ps1 Lalba Cables1 Tnfaip2 Clvs1 Ngp Dll1 Fes Ifitm1 Hp Igsf6 Clec4e Tmem40 Rhox2a Pi16 Il18r1 Lgals3bp Tex19.1 Card10
Inafm2 C1qc Xdh Pdlim4 Arrdc4 S100a4 Cripto Il1b F2rl2 Mrc1 Art2a Cd177 Ift70b H2-T3 Ctla2a Wfdc2 Tppp3 Septin5 Fhl3 Slc40a1 H2-Q5 Egln3 Pim2 Ggt1 Gatm
Samd11 Oas3 Morc1 Sulf2 Pygl Chil3 Tuba8 Tmod4 Nxf2 Ctsg Gm4354 Scin Slfn4

Down-regulated or lower (161):
1200015M12Rik, 2810043O03Rik, 3930401B19Rik, Abcb9, Acrbp, Actn1, Adi1, Adm, Afp, Akna, Apoe, Art2b, Asb3, Atp8a1, Atp8a2, Bach2, Baz2b, Bcar3, Bltp1, C79242, Ca12, Ccdc163, Ccr8, Cd180, Cd19,
Cd200, Cd79b, Cd83, Cd86, Cd8a, Cd8b1, Cd99l2, Ces2c, Chchd10, Chdh, Chst2, Clk1, Coro2a, Crocc, Cxcr5, Dbp, Dgke, Dnase1l2, Dnmt1, E430024C06RIK, Ebf1, Eea1, Egr2, Eif2ak4, Ephx1,
Eps8l1, Fam174b, Fam43a, Foxp3, Frat2, Galnt10, Gbp2b, Rgs16, Ggnbp2, Glcci1, Gm19980, Gm20274, Gm2897, Gm3373, Gpatch4, Gpm6b, Gzma, Gzmk, H2-Eb1, H2-Ob, H2ac25, H2bc27, Iffo2, Ift80, Iglv1,
Ikzf2, Il10, Il4, Irag2, Isoc2b, Izumo1r, Khdc1a, Klra3, Klra8, Lclat1, Lipt1, Lncpint, LOC433053, Lpin1, Ly6d, Ly86, Lyl1, Marveld2, Matk, Matn2, Mcoln3, Mcub, MGC7817, Mib2, Ms4a1,
Mtmr7, Nab2, Naip5, Naip6, Ncmap, Nlk, Nmnat3, Noc2l, Nr4a1, Nrp1, Nsg2, Nup210, Id3, Pacsin1, Pdcd1lg2, Pdk1, Pds5a, Phlda1, Phxr1, Pink1, Ppp1r15a, Psg28, Ptger2, Qdpr, Rab6b,
Rdh5, Rell1, Rgs2, Rhoh, Rpgrip1, Rps9, Ryr2, Selenbp1, Sesn1, Sfn, Sh3gl3, Smc4, Smim48, Snx9, Sorcs2, Sostdc1, Spib, Spry1, Ssbp2, Stfa3, Tbx6, Tmem245, Tob2, Tox, Trav3-3,
Trim12a, Tsc22d1, Tspan32, Ttc28, Wnk1, Zc3h12c, Zfp36l1, Zfp418, Zfp467, Zfp937, Zmym1
